# CRCGN011_HEPG2_24H:I12

Organism: Homo sapiens
Source: Harmonizome dataset Carcinogenome Chemical Perturbation Carcinogenicity Signatures
Set type: small molecule perturbation
Association: gene-small molecule perturbation associations by differential expression of gene following small molecule perturbation
Measurement: gene expression by L1000 assay

ITE 0.65 um perturbation at 24 h in HEPG2 (Carcinogenome)

Increased expression (67):
- INPP4B (inositol polyphosphate-4-phosphatase type II B)
- SNAP25 (synaptosome associated protein 25)
- LCN2 (lipocalin 2)
- E2F2 (E2F transcription factor 2)
- SMARCD2 (SWI/SNF related BAF chromatin remodeling complex subunit D2)
- HDGFL3 (HDGF like 3)
- MOK (MOK protein kinase)
- CIAO3 (cytosolic iron-sulfur assembly component 3)
- CSK (C-terminal Src kinase)
- RPL39L (ribosomal protein L39 like)
- CNPY3 (canopy FGF signaling regulator 3)
- INTS3 (integrator complex subunit 3)
- CXCL2 (C-X-C motif chemokine ligand 2)
- NUDT9 (nudix hydrolase 9)
- GPER1 (G protein-coupled estrogen receptor 1)
- KCNK1 (potassium two pore domain channel subfamily K member 1)
- KLHL9 (kelch like family member 9)
- CBR1 (carbonyl reductase 1)
- SSBP2 (single stranded DNA binding protein 2)
- IKBKE (inhibitor of nuclear factor kappa B kinase subunit epsilon)
- STMN2 (stathmin 2)
- MAGEH1 (MAGE family member H1)
- VGLL4 (vestigial like family member 4)
- CEP15 (centrosomal protein 15)
- ATP1A3 (ATPase Na+/K+ transporting subunit alpha 3)
- SV2B (synaptic vesicle glycoprotein 2B)
- CD40 (CD40 molecule)
- SYN1 (synapsin I)
- SCG3 (secretogranin III)
- RGCC (regulator of cell cycle)
- KCNJ16 (potassium inwardly rectifying channel subfamily J member 16)
- TAGLN3 (transgelin 3)
- AP3B2 (adaptor related protein complex 3 subunit beta 2)
- SLITRK2 (SLIT and NTRK like family member 2)
- GNG3 (G protein subunit gamma 3)
- LGI1 (leucine rich glioma inactivated 1)
- SLC17A7 (solute carrier family 17 member 7)
- INA (internexin neuronal intermediate filament protein alpha)
- RUNDC3A (RUN domain containing 3A)
- AICDA (activation induced cytidine deaminase)
- ADGRB3 (adhesion G protein-coupled receptor B3)
- MED4 (mediator complex subunit 4)
- VTCN1 (V-set domain containing T cell activation inhibitor 1)
- HPRT1 (hypoxanthine phosphoribosyltransferase 1)
- KRT5 (keratin 5)
- VSNL1 (visinin like 1)
- ZNF589 (zinc finger protein 589)
- GFOD1 (Gfo/Idh/MocA-like oxidoreductase domain containing 1)
- SNAP91 (synaptosome associated protein 91)
- CYCS (cytochrome c, somatic)
- NSG2 (neuronal vesicle trafficking associated 2)
- WASF3 (WASP family member 3)
- ARMCX2 (armadillo repeat containing X-linked 2)
- NEFL (neurofilament light chain)
- CP (ceruloplasmin)
- ARMCX1 (armadillo repeat containing X-linked 1)
- TSPYL5 (TSPY like 5)
- KRT15 (keratin 15)
- SLC12A5 (solute carrier family 12 member 5)
- PDE4B (phosphodiesterase 4B)
- CCL22 (C-C motif chemokine ligand 22)
- SYT1 (synaptotagmin 1)
- KCNK3 (potassium two pore domain channel subfamily K member 3)
- PCSK2 (proprotein convertase subtilisin/kexin type 2)
- BICDL1 (BICD family like cargo adaptor 1)
- CHN1 (chimerin 1)
- KRT14 (keratin 14)

Decreased expression (42):
- SCAND1 (SCAN domain containing 1)
- HSD17B11 (hydroxysteroid 17-beta dehydrogenase 11)
- DNM1L (dynamin 1L)
- IARS2 (isoleucyl-tRNA synthetase 2, mitochondrial)
- MAP7 (microtubule associated protein 7)
- CCNB2 (cyclin B2)
- CCNB1 (cyclin B1)
- SLC35F2 (solute carrier family 35 member F2)
- KDM3A (lysine demethylase 3A)
- FGFR4 (fibroblast growth factor receptor 4)
- ITGAE (integrin subunit alpha E)
- GDF15 (growth differentiation factor 15)
- FHL2 (four and a half LIM domains 2)
- TCTN1 (tectonic family member 1)
- MTFR1 (mitochondrial fission regulator 1)
- PLEKHJ1 (pleckstrin homology domain containing J1)
- DHRS7 (dehydrogenase/reductase 7)
- GNA11 (G protein subunit alpha 11)
- HLA-DMA (major histocompatibility complex, class II, DM alpha)
- NCOA6 (nuclear receptor coactivator 6)
- CD58 (CD58 molecule)
- RAI14 (retinoic acid induced 14)
- SNX11 (sorting nexin 11)
- ACY1 (aminoacylase 1)
- SLC7A5 (solute carrier family 7 member 5)
- P2RX5 (purinergic receptor P2X 5)
- AURKA (aurora kinase A)
- RNF167 (ring finger protein 167)
- TMEM94 (transmembrane protein 94)
- CAB39 (calcium binding protein 39)
- CEMIP2 (cell migration inducing hyaluronidase 2)
- BPHL (biphenyl hydrolase like)
- SCAMP4 (secretory carrier membrane protein 4)
- ENTPD7 (ectonucleoside triphosphate diphosphohydrolase 7)
- ELL2 (elongation factor for RNA polymerase II 2)
- RNF123 (ring finger protein 123)
- NFE2L1 (NFE2 like bZIP transcription factor 1)
- KLHL21 (kelch like family member 21)
- WFDC1 (WAP four-disulfide core domain 1)
- CYBRD1 (cytochrome b reductase 1)
- SUPV3L1 (Suv3 like RNA helicase)
- RPS6KC1 (ribosomal protein S6 kinase C1)
